# CPC006 HCC515 6H-nsc 23766-160.0

Organism: Homo sapiens
Source: Enrichr library LINCS L1000 Chem Pert
Set type: genes differentially expressed after treatment with a drug or compound
Resource: https://clue.io/

Up-regulated or higher (34):
- ADRA1A (adrenoceptor alpha 1A)
- AMDHD2 (amidohydrolase domain containing 2)
- AOX1 (aldehyde oxidase 1)
- ARID4B (AT-rich interaction domain 4B)
- ARTN (artemin)
- ATN1 (atrophin 1)
- BAZ2A (bromodomain adjacent to zinc finger domain 2A)
- CAD (carbamoyl-phosphate synthetase 2, aspartate transcarbamylase, and dihydroorotase)
- CALM1 (calmodulin 1)
- CDC40 (cell division cycle 40)
- CLCA2 (chloride channel accessory 2)
- CRYGB (crystallin gamma B)
- DIPK2B (divergent protein kinase domain 2B)
- DUSP6 (dual specificity phosphatase 6)
- EPS8 (EGFR pathway substrate 8, signaling adaptor)
- FKBP1A (FKBP prolyl isomerase 1A)
- HAB1
- IL16 (interleukin 16)
- ITGA8 (integrin subunit alpha 8)
- ITGB3 (integrin subunit beta 3)
- KLC2 (kinesin light chain 2)
- MIF (macrophage migration inhibitory factor)
- NPBWR2 (neuropeptides B and W receptor 2)
- NR2F6 (nuclear receptor subfamily 2 group F member 6)
- PAH (phenylalanine hydroxylase)
- PMP22 (peripheral myelin protein 22)
- PMPCA (peptidase, mitochondrial processing subunit alpha)
- PNLIPRP2 (pancreatic lipase related protein 2 (gene/pseudogene))
- PTK2B (protein tyrosine kinase 2 beta)
- RARB (retinoic acid receptor beta)
- ST3GAL6 (ST3 beta-galactoside alpha-2,3-sialyltransferase 6)
- TGM1 (transglutaminase 1)
- ZNF329 (zinc finger protein 329)
- ZWINT (ZW10 interacting kinetochore protein)

Down-regulated or lower (16):
ADD3 ARHGAP25 C5 CD55 CENPC CHP2 COIL DICER1 EML3 FTSJ1 HNRNPL HSPH1 MELK MKKS NRP1 PTPRJ
